# CAMK1 knockdown 96h MCF7

Organism: Homo sapiens
Source: Enrichr library L1000 Kinase and GPCR Perturbations
Set type: genes differentially expressed after knockdown, knockout, mutation or overexpression of the named gene
Resource: https://clue.io/

Up-regulated or higher (300):
GNL3LP1 IL1RAPL1 EPS15L1 RPL4 PRPF3 SLC22A7 FRAS1 BRD7P3 RPL41 CAV3 CCDC40 PIAS3 SART3 PIK3R2 DDX21 APOL5 REN PIDD1 RAB3IL1 APOBEC2 MYCN HR44 CXCR5 LRRC3 LOC100287483
KRT19P2 ATP10A MEPE FASTKD2 SERPINB8 ZP2 MYO1C PSMA4 GRIA3 SLC6A11 UBTD1 ERCC1 NOVA2 FGF22 PADI3 TMEM255A XPO7 FDFT1 MICA TPT1 HK1 RPS4X UBA52 H2BC12 RAD52
P3H3 PDCD5 SIKE1 RPS27 ZFHX2 LOC100131510 TEC PCNP PCDHA5 HHIPL2 TASL DGCR6L RPS15 BCL2L14 GJA8 EEF1A1 H2BC7 TGM5 CHRM3 E2F2 CEP162 FICD TSNAXIP1 TJP3 AFF2
ZNF816 ETV3 EBAG9 C9ORF38 CMKLR2 ATXN7L1 QPCTL CREBZF CCN4 TMEM243 ARL1 RPAP1 RPL23A KCNA4 PRR34 SLC28A1 NAV3 ABCA7 HPS6 GRM7 LRP5L PDZD7 ZNF304 ZNF688 NPY2R
GARS1 POM121 LRRC36 H4C7 SLC48A1 NOL7 ZNF75D MYH8 DMRT1 GABRQ GNL3 SOX21 BMP8A ADAR OSBPL2 CEP152 HSF2 LTBR SPTBN5 RPS23 DCUN1D1 IMP4 SUMO4 CNNM2 GML
OR2F1 OR1A2 LSM6 CYP2A7P1 TMEM212 KRT8P12 RAP1B PEX1 RPL7A XCR1 COPS8 SIRT7 ME2 GPATCH4 RBM26 TUBA8 DET1 ARHGAP33 ZBTB7A COQ6 PLEKHA6 TRMO HSD3B2 TBR1 SRSF8
SECISBP2 LHFPL6 CRIP1 MTM1 CGGBP1 OPN1SW EDRF1 SAA3P PRKD1 RARB CARF LOC730101 RAB17 PTGER1 RXRG DNAAF1 OR7C1 PAX8 TMPRSS15 B3GALT5 MAB21L4 TNIP3 BZW2 NPHP4 EIF2B4
HIF3A SLC45A2 FAM50B RPL13 MED25 LHCGR KCNA10 MASP2 MGST2 HARS1 PLD2 TNFSF8 RPS18 TLR4 HBB MAST1 KLHDC4 GTF3C2 PYGO1 RPS24 FLJ20712 SDK2 MRPS11 CDK20 TBX4
SQOR TAP2 SRPK2 GMPPA ENTREP3 HOXA3 KLHL35 SMPD2 NFASC RPLP1 ZNF451 ELF3 MLX THAP4 ATP6V0A4 BTN2A2 RPLP0 HSD3B1 GJA5 HLA-DRB4 XYLB RPL6 BPY2 CP DALRD3
DMWD MACF1 DTNB RPL37 FUT5 GEMIN7 CACNA1I GFM1 SUPT7L LOC100131532 ANKMY1 UBC GARRE1 MROH9 FHOD1 RPL30 CLSTN2 CHST5 ATG16L1 CCDC57 AKAP9 EEF1G ERC1 EPN3 GBF1
OCLM FFAR3 MOCS2 PIGQ GOLGA4 TTC22 EMC2 NFIL3 EDA AAK1 LZTS1 ACTN2 EMP2 MRPL35 HEMK1 LOC100507164 MNS1 STK38 TNNT3 MTNAP1 MTHFD2L TSHZ2 RGS6 DHX30 MCF2
RNF6 AVPI1 COPE RPS13 GLMN NOTCH3 MOCOS TLX1 AQP2 SPP1 OPRK1 KRT8 SACK1E CAPN9 PPIA TAF13 MINDY2 TUBGCP2 NOS1AP WNT2B FMOD MARCHF5 PCDHGA8 KCNJ5 ASB8

Down-regulated or lower (300):
AARSD1, ABHD17A, ACTG1, ADD1, ADRA1A, AGO3, AKAP3, AMBN, AOC4P, APBB1, APH1A, APTX, ARHGAP1, ARMC7, ART3, ATRX, B3GAT1, BCAS4, BCL7C, BORA, BRDT, BRPF1, BSG, BTBD3, BTF3,
C11orf58, C14ORF56, C2CD5, C2orf72, C3orf36, C9orf40, CACTIN, CAMK2B, CCNK, CD46, CD6, CDC14A, CDK5R2, CENPO, CEP170B, CEP72, CER1, CERS6, CFL1, CHMP4A, CKMT2, CLDN15, CNOT4, CRCP, CRYBG2,
CSDE1, CSN1S1, CSRP1, CSTF2T, CTDP1, CTLA4, CYP2C9, DCAF8, DCLK1, DERL2, DGKQ, DMTN, DOCK5, DPEP3, DPF1, DPY19L1P1, DSTNP2, E2F6, EEF1E1, EFCAB14, EHMT2, EIF4EBP2, ENGASE, ENSA, EPB41L2,
EPHA4, ESYT1, FAM184A, FAM186A, FAM204A, FANCA, FBXL6, FIRRM, FOXE3, FOXM1, FOXN3-AS2, FRK, FZD2, GARNL3, GATA3, GDAP2, GDF15, GFOD3P, GID4, GLRA1, GMEB2, GNA11, GON4L, GREM2, GSTM1,
GTF3A, H2AX, HELZ, HIC1, HMCES, HOXB8, HOXD11, HTN3, ICAM1, ICMT, IFNA10, IL11RA, IL25, INPP1, INPP5J, INTS12, IQSEC3, JADE3, KCND1, KHSRP, KIF13A, KIF2A, KLHL7, KLRC3, KLRC4,
KMT5A, KRT1, KRT35, KRTAP1-3, LCAT, LINC01565, LLPH, LMAN1L, LMNB2, LMTK2, LONRF3, LPAR2, LRP1B, LRRC14, LSM12, LSM5, LUZP4, MAP3K9, MAPK11, MARK2, MED16, MEFV, METTL16, MEX3D, MIS18A,
MNT, MRPL4, MS4A5, MTA1, MTF1, MTO1, MUC8, MUS81, N4BP3, NEUROD4, NF1, NFKB2, NISCH, NOD1, NOL9, NSL1, NT5DC2, NTSR2, NUDT1, NUP62, OARD1, ODAD2, OR12D2, PABPN1, PAIP1,
PAPOLG, PAQR6, PARP11, PAX7, PBRM1, PBX2, PCIF1, PDE6A, PDPR, PECR, PFDN6, PFKFB2, PGGT1B, PIGH, PIK3R4, PLEKHH3, PLK4, PLPBP, PLPP3, POLQ, POLR2D, POLR2L, POU4F2, PPIG, PPP1R12B,
PPP1R8, PRODH2, PRRG2, PSMB8, PSME4, PTCD1, PTRH2, PYCR1, RAB8B, RACGAP1, RAD17, RCBTB1, RFC4, RFPL2, RFX3, RGR, RNASEH2B, ROPN1B, RXFP3, RYK, S100B, SAMD4A, SCAPER, SCD5, SCEL,
SCNN1D, SCRG1, SEMA6D, SEMA7A, SENP5, SETMAR, SF3A3, SH3GL1, SIX6, SLC20A2, SLC25A21, SLC25A31, SLC25A42, SLC41A3, SLC9A7, SMARCAL1, SMO, SOX11, SPEN, STAU2, STMN1, STX8, SYF2, SZRD1, TACC1,
TAS2R8, TCF3, TEX28, TFAP4, THOC1, THY1, TIAM1, TIMM9, TLK2, TM7SF3, TM9SF1, TMCO1, TMPRSS2, TNPO2, TOR1A, TRAM2, TRIM21, TRIO, TRMT9B, TRPA1, TRPM3, TUBBP5, UBE2D2, UBE2I, UBE2V2,
UBR4, UQCRH, URB2, USP33, USP46, UTF1, VPS13D, VWA8, WASHC5, WDR25, WTAP, WWTR1, YES1, YIF1B, ZBTB14, ZBTB3, ZBTB39, ZFAND3, ZMYM4, ZNF142, ZNF197, ZNF239, ZNF267, ZNF440, ZNF576
